# CPC001 PC3 24H-meclocycline sulfosalicylate-10.0

Organism: Homo sapiens
Source: Enrichr library LINCS L1000 Chem Pert
Set type: genes differentially expressed after treatment with a drug or compound
Resource: https://clue.io/

Up-regulated or higher (12):
- ADD3 (adducin 3)
- ALOX5AP (arachidonate 5-lipoxygenase activating protein)
- DKFZP434A062 (uncharacterized LOC26102)
- FBXO11 (F-box protein 11)
- GJB3 (gap junction protein beta 3)
- HUNK (hormonally up-regulated Neu-associated kinase)
- IGHM (immunoglobulin heavy constant mu)
- IMPDH1 (inosine monophosphate dehydrogenase 1)
- KIF18B (kinesin family member 18B)
- TAPBPL (TAP binding protein like)
- TBC1D1 (TBC1 domain family member 1)
- YME1L1 (YME1 like 1 ATPase)

Down-regulated or lower (5):
DPYSL4, ARID1A, PTPRF, DCTN5, ATF4
